# Cardiomyocytes Hipsc-Cms Culture Ethanol GSE125917 1

Organism: Homo sapiens
Source: Enrichr library RNAseq Automatic GEO Signatures Human
Set type: genes differentially expressed between conditions of a GEO RNA-seq study

Up-regulated or higher (250):
ACVR2B, ADAMTS12, ADAMTS19, ADAMTS3, ADCY1, ADGRD1, ADRB3, AFF1, AHCYL2, AL031664.1, AL928654.7, ALDH9A1, ANKRD63, ARHGAP31, ARMH4, ARRDC4, ASTN1, ATP1B1, ATP5F1E, ATP6AP2, ATP6V0E2, ATP6V1A, B4GAT1, BBLN, BEAN1,
BGN, BLOC1S5, BST2, C1orf115, CASD1, CBX6, CFC1, CHID1, CHST2, CIBAR1, CNOT6L, COL14A1, COL15A1, COL1A1, COL1A2, COL2A1, COL4A1, COL4A2, COL4A5, COL5A1, COL6A3, COMMD10, COMMD6, COPS9, COX14,
COX8A, CPE, CPNE3, CREG1, CSPG4, CTD-2021K4.1, CXXC4, CYP27A1, DEFB1, DHFRP1, DIRAS3, DNPH1, DSTYK, EDNRB, EMID1, EMILIN1, ENG, EPHB2, FAM117B, FBXL5, FBXO40, FEZ1, FGF13, FPGT, FREM2,
FRG1DP, FSD1L, FSTL1, G0S2, GJA3, GJA5, GNA12, GNG11, GPD1L, GRK5, GTF3C4, GXYLT2, HADH, HDAC9, HEYL, HLA-DQB1, HMCN1, HSPA1B, HTRA2, IFIT5, IFT70B, IGFBP4, IGSF3, INTS9, ITGA9,
ITGAE, ITPR1, KCNG1, KCNIP2, KCNQ1, KCTD12, KIAA0319, KIAA0513, KIT, KRABD4, LGALS3BP, LHFPL2, LIFR, LIX1, LNPEP, LRFN1, LRP1, LRP11, LTBP1, LY6E, MAGEE1, MAGEL2, MAGI2, MAN1C1, MAP2K3,
MAP2K6, MARCHF2, MARCKS, MBTPS2, MEGF10, MEGF8, MESP1, METRN, MFSD11, MGAT4C, MIB1, MMP9, MRAP2, MSS51, MYO10, MYO6, NADK2, NDN, NDUFB11, NDUFB2, NDUFB6, NHLRC1, NHP2, NIBAN1, NID2,
NIPSNAP3A, NLRP7, NRP2, NRXN1, NTPCR, NUBPL, NUDT16L1, OPCML, OSGEPL1, PABIR1, PCDHAC1, PCDHAC2, PCDHGB6, PDGFRA, PDIA6, PDPR, PEG10, PEX7, PFAS, PKIA, PLAT, PLCL2, PLPP3, PLSCR5, PNMA8B,
POMGNT2, PPP2R2C, PRKCE, PSEN2, PSENEN, PTGER3, PURA, PURB, QDPR, QPRT, RABAC1, RAMP1, RASL12, RASSF5, REEP2, ROMO1, RP11-463D19.2, RP11-977G19.10, RPA3, RPL23A, RPLP2, RPS12, RPS19, RPS21, RPS27A,
RSPO3, RXRG, S100A13, S100A16, S100A4, S100P, SCIN, SCOC, SDCBP, SELENOK, SLC16A14, SLC1A4, SLC44A1, SLC4A4, SLC5A3, SLC9A1, SLC9A7, SMDT1, SMOC1, SNURF, SPAG16, SRXN1, SYNJ2BP-COX16, SYT10, TACR1,
TAFA4, TENM4, TF, THTPA, TMEM106C, TMEM14B, TMEM14C, TMEM170B, TMEM54, TNFAIP8, TOMM7, TRAM1L1, TRAPPC9, TRH, TSC22D1, TSPAN11, TSPAN15, TSPAN7, TSPYL3, TUBB4A, UBAC2, UNC5B, USP18, WNT2, WSCD2

Down-regulated or lower (250):
AASS, AC006116.27, AC008522.1, AC073333.1, ACE2, ACIN1, ACSM2B, ADAMTS6, ADAMTSL5, AJUBA, ALDOB, ANKRD1, ANXA1, ARID5A, ATF3, ATN1, B4GALNT3, BAAT, BFSP1, BTG2, C1S, C22orf46P, C4BPA, CA5BP1, CBS,
CCDC198, CCDC59, CCL15-CCL14, CCN1, CCN2, CDC42EP3, CDCA3, CDK11A, CEACAM19, CENATAC, CFH, CHFR, CITED2, CLASRP, CLEC18C, CLK1, CLK4, COL21A1, CREB5, CRTC2, CRYAB, CSRP3, CYP1A1, CYP2C9, CYP3A5,
CYP3A7, CYP4F12, CYTH2, DAPK3, DAZAP1, DBN1, DDX11, DNAAF3, DNAJA4, DNAJC22, DPY19L2P1, DUSP1, DUSP26, DUSP8, EPHA2, ESRP2, EWSR1, EXOC3L4, F13B, F3, FAM91A1, FCRLA, FHL1, FNBP4, GABRE,
GADD45G, GAS7, GC, GCNT2, GFY, GGT1, GOLGA8T, GTF2H2C, GTF2IP12, GTPBP6, H2BC21, H3C6, HABP2, HAO2, HIP1R, HOOK2, HPS1, HSPB3, ICA1, IER3, IFNLR1, IGFBP3, INHBA, IQCN, ITGB1P1,
JUN, KCNJ16, KLF6, LACC1, LAD1, LLPH, LMOD2, LRR1, LRRFIP1P1, MAFK, MASP2, MAST2, MCAM, MCL1, MFGE8, MICAL1, MMP1, MPZ, MT-ATP6, MT-ATP8, MT-CO1, MT-CO2, MT-CO3, MT-CYB, MT-ND1,
MT-ND2, MT-ND3, MT-ND4, MT-ND4L, MT-ND5, MT-ND6, MTATP6P1, MTND1P23, MTND2P28, MTND4P12, MTND4P20, MTRNR2L10, MTRNR2L11, MTRNR2L12, MYADM, MYH4, MYL12A, MYL2, MYO1C, MYOZ2, NPIPB11, NPIPB5, NPPB, NPY6RP, NSRP1,
NTAN1, NUAK1, ODF2, OR2I1, OTUD1, PCGF2, PLEKHA7, PLEKHG2, PLXNB1, PNN, PPIL2, PPP1R15A, PPWD1, PRAP1, PRPF38B, PTMS, RAMACL, RBM20, RBM6, RDH5, RHBDF1, RHOB, RP11-231C14.4, RP11-343C2.9, RP11-466H18.1,
RP11-48B14.1, RP11-598P20.5, RP11-777B9.5, RPGR, RPL23AP47, RPS10-NUDT3, S1PR1, SATB1, SBDSP1, SERPINA3, SFSWAP, SLC17A4, SLC25A45, SLC27A6, SLC30A10, SLC5A1, SLC5A9, SMARCD3, SMTN, SNRNP48, SOX9, SPATS2L, SPP1, SRPX, SRRT,
STARD4, STAT4, SULF2, SULT1A2, SYNPO2L, SYTL5, TAGLN, TCAP, TEAD2, TEAD3, TENT5A, TGFBI, TM4SF4, TMC4, TMC6, TMEM184A, TMEM255A, TMEM265, TMEM71, TMEM88, TNFRSF11B, TNFRSF12A, TNFSF14, TNMD, TNNI3,
TNNT2, TNR, TNS2, TOB1, TPM2, TRIB1, TRIM54, TSPAN8, TSPYL2, UBALD1, UBD, UGT2A3, ULK4P2, UPP1, VAV2, VDAC1P8, VMP1, WASH7P, WDR93, ZFAND2A, ZNF117, ZNF300, ZNF75A, ZNF841, ZYX

Study: GSE125917
